thioridazine-5227
Homo sapiens, Enrichr library Old CMAP

Set type: genes differentially expressed after treatment with a drug or compound
Resource: http://www.broadinstitute.org/cmap/

Up-regulated or higher (100):
- AQP3 (aquaporin 3 (Gill blood group))
- OTULINL (OTU deubiquitinase with linear linkage specificity like)
- ITPR1 (inositol 1,4,5-trisphosphate receptor type 1)
- THBD (thrombomodulin)
- LPIN1 (lipin 1)
- TBX3 (T-box transcription factor 3)
- MBNL2 (muscleblind like splicing regulator 2)
- SSX1 (SSX family member 1)
- CEMIP (cell migration inducing hyaluronidase 1)
- H3C2 (H3 clustered histone 2)
- TNFAIP3 (TNF alpha induced protein 3)
- MGAT2 (alpha-1,6-mannosyl-glycoprotein 2-beta-N-acetylglucosaminyltransferase)
- IRS2 (insulin receptor substrate 2)
- ZNF165 (zinc finger protein 165)
- SOX9 (SRY-box transcription factor 9)
- OPRPN (opiorphin prepropeptide)
- MT1F (metallothionein 1F)
- HMOX1 (heme oxygenase 1)
- CALHM2 (calcium homeostasis modulator family member 2)
- CCNG2 (cyclin G2)
- CXCR4 (C-X-C motif chemokine receptor 4)
- CGA (glycoprotein hormones, alpha polypeptide)
- PARD6B (par-6 family cell polarity regulator beta)
- CACNB1 (calcium voltage-gated channel auxiliary subunit beta 1)
- DUSP4 (dual specificity phosphatase 4)
- CD55 (CD55 molecule (Cromer blood group))
- PPP1R15A (protein phosphatase 1 regulatory subunit 15A)
- DDIT3 (DNA damage inducible transcript 3)
- GLS (glutaminase)
- CYP1A1 (cytochrome P450 family 1 subfamily A member 1)
- BCL2L11 (BCL2 like 11)
- HDAC5 (histone deacetylase 5)
- GRB7 (growth factor receptor bound protein 7)
- STEAP4 (STEAP4 metalloreductase)
- GOLGA8A (golgin A8 family member A)
- KLHL24 (kelch like family member 24)
- FN1 (fibronectin 1)
- KLF6 (KLF transcription factor 6)
- RELB (RELB proto-oncogene, NF-kB subunit)
- JUN (Jun proto-oncogene, AP-1 transcription factor subunit)
- PCDHA5 (protocadherin alpha 5)
- EGR1 (early growth response 1)
- GEM (GTP binding protein overexpressed in skeletal muscle)
- ETS2 (ETS proto-oncogene 2, transcription factor)
- PIP5K1A (phosphatidylinositol-4-phosphate 5-kinase type 1 alpha)
- BHLHE40 (basic helix-loop-helix family member e40)
- RYR2 (ryanodine receptor 2)
- AK1 (adenylate kinase 1)
- HSPA6 (heat shock protein family A (Hsp70) member 6)
- MAFF (MAF bZIP transcription factor F)
- CHAC1 (ChaC glutathione specific gamma-glutamylcyclotransferase 1)
- NDRG1 (N-myc downstream regulated 1)
- CUL7 (cullin 7)
- ATF3 (activating transcription factor 3)
- POLL (DNA polymerase lambda)
- NID1 (nidogen 1)
- NR4A2 (nuclear receptor subfamily 4 group A member 2)
- TNFRSF11B (TNF receptor superfamily member 11b)
- APBA3 (amyloid beta precursor protein binding family A member 3)
- RNASE4 (ribonuclease A family member 4)
- CDYL (chromodomain Y like)
- CYP26A1 (cytochrome P450 family 26 subfamily A member 1)
- SLCO4C1 (solute carrier organic anion transporter family member 4C1)
- NUPR1 (nuclear protein 1, transcriptional regulator)
- SEMA3B (semaphorin 3B)
- SPOCK2 (SPARC (osteonectin), cwcv and kazal like domains proteoglycan 2)
- A2M (alpha-2-macroglobulin)
- TEX14 (testis expressed 14, intercellular bridge forming factor)
- OASL (2'-5'-oligoadenylate synthetase like)
- ARTN (artemin)
- PHLDA1 (pleckstrin homology like domain family A member 1)
- S100A2 (S100 calcium binding protein A2)
- EIF1AY (eukaryotic translation initiation factor 1A Y-linked)
- KLF2 (KLF transcription factor 2)
- TRIM2 (tripartite motif containing 2)
- CSGALNACT1 (chondroitin sulfate N-acetylgalactosaminyltransferase 1)
- S100P (S100 calcium binding protein P)
- HFE (homeostatic iron regulator)
- DAGLA (diacylglycerol lipase alpha)
- BDKRB2 (bradykinin receptor B2)
- SLC7A11 (solute carrier family 7 member 11)
- SAT1 (spermidine/spermine N1-acetyltransferase 1)
- MAP1B (microtubule associated protein 1B)
- ISG20 (interferon stimulated exonuclease gene 20)
- ZNF155 (zinc finger protein 155)
- ETV5 (ETS variant transcription factor 5)
- DDIT4 (DNA damage inducible transcript 4)
- MDM2 (MDM2 proto-oncogene)
- LAMB4 (laminin subunit beta 4)
- SH3GL3 (SH3 domain containing GRB2 like 3, endophilin A3)
- GADD45A (growth arrest and DNA damage inducible alpha)
- NEAT1 (nuclear paraspeckle assembly transcript 1)
- DNAJB9 (DnaJ heat shock protein family (Hsp40) member B9)
- ATXN1 (ataxin 1)
- HMGCS1 (3-hydroxy-3-methylglutaryl-CoA synthase 1)
- DUSP5 (dual specificity phosphatase 5)
- DUSP1 (dual specificity phosphatase 1)
- FOS (Fos proto-oncogene, AP-1 transcription factor subunit)
- APOBEC3B (apolipoprotein B mRNA editing enzyme catalytic subunit 3B)
- SQSTM1 (sequestosome 1)

Down-regulated or lower (100):
SLC68A1 ECHDC3 CD82 FAAP100 CUL9 PODXL2 PDZRN3 RRP9 SAP30L-AS1 CEBPA ASPSCR1 POP1 TNRC6B AP1G2 DHX35 RNF187 OGDH DBNDD1 MCC NRSN2 CIAO3 SLC46A3 ALDH1B1 XRCC3 PRR15L
PTK6 PARP16 GALK1 PAIP2B NOTCH1 CISH ERCC4 RTL10 TRIM45 TRMU EFHD2 CTPS1 LINC01963 IRF2BP1 TRMT2A IRX4 PIGN P2RY2 BDH1 RPL13P5 CEP72 BMP4 SLC2A8 C1orf105 B4GALT2
ZNF34 ARB2A NFS1 THNSL1 CCNO COPS7B ZNF692 TMEM132A CAPG CENPB STEAP3 PARG MRM1 HNRNPA3P1 HOXA4 SLC9A2 CXADR ALAS1 SLC2A4RG TRAPPC14 RNF123 ITGA5 CENPO STAG3L1 STARD13
SUSD4 PCDHA6 HDAC4 PP14571 RPL23AP32 PRKCD ZBTB48 RBM14 CLDN9 ZNF446 DNAJC17 TRPM4 TRIM66 MAPK12 NKAIN1 FAM169A IFI6 ZNF668 SUPT3H PSTPIP2 SLC16A6 GDI1 TAP1 PWP2 SLC16A10
